CRCGN011_HEPG2_24H:K03
Homo sapiens, Harmonizome dataset Carcinogenome Chemical Perturbation Carcinogenicity Signatures

3-(p-chlorophenyl)-1,1-di?methyl?urea 9.85 um perturbation at 24 h in HEPG2 (Carcinogenome)

Set type: small molecule perturbation
Association: gene-small molecule perturbation associations by differential expression of gene following small molecule perturbation
Measurement: gene expression by L1000 assay

Increased expression (31):
MYLK NOTCH1 E2F2 NMU UBQLN2 P4HTM CSK EPHA3 STIMATE MAP7 SSBP2 ABHD6 TLR4 PMM2 LCN2 PLSCR3 RRS1 DPEP1 PIGB FRMD4B FAT4 RNF167 FTO KCTD5 ABCA2
PDZD8 SCGB1D2 HAO2 KLHL9 BLNK PTK2

Decreased expression (26):
VAT1, TRIB3, CD320, CCDC86, FABP5, IARS2, GNAS, CCNB2, YME1L1, SPAG4, TLCD3A, DNAJA3, GNA11, MAP4K4, RPS5, EIF5, C5, TIMP4, XPO7, DDB1, CYP20A1, JAM2, MAPK13, RPLP1, CNOT7,
RPL39
